MGS856 Murine age30months gastroc resveratrol diet v cont GSE11291
Mus musculus, Enrichr library SysMyo Muscle Gene Sets

Study: GSE11291
Set type: genes differentially expressed in disease samples or models against controls
Resource: http://sys-myo.rhcloud.com/

Down-regulated or lower (257):
2310015K22Rik, Abcc9, Ablim3, Abraxas1, Acadm, Acvr1, Adam10, Add3, ADSS, AI464131, Amfr, Angpt1, Arb2a, Arf4, Arhgap20, Arid1a, Arih1, Arpc1a, Atg5, Atl1, Atp1a2, Atpaf2, Bcl7b, Bhlhe40, Ca4,
Calr3, Cap2, Casp8, Casq1, Cast, Ccng1, Cdc37l1, Cdk11b, Cdo1, Cemip2, Ciao2a, Cipc, Commd10, Coq9, Cpeb1, Cpeb2, Cpeb4, Csde1, Cse1l, Ctnnal1, Ctnnd1, Cyp26b1, Dars1, Dcun1d3, Ddx42,
Ddx46, Dlg1, Dnajb11, Dnajc21, Dnm1l, Dr1, Ecsit, Efr3b, Eif3a, Epdr1, Eral1, Exoc6, Fads1, Fam53c, Fbxl3, Fbxo8, Fermt2, Frzb, Fut8, G3bp1, Gabpb1, Galnt1, Gbe1, Glud1, Golga3,
Golph3, Gosr1, Got1, Gspt1, Gtpbp10, Gucy1b1, Heca, Hk2, Hs3st5, Hsdl2, Hsp90b1, Idh2, Ilkap, Immt, Ints8, Ipo5, Isoc1, Itgb1, Jak1, Jam3, Kars1, Katna1, Kcng4, Khdrbs3, Kif21a,
Kif2a, Klf6, Klhl29, Krcc1, Lancl2, Lmod3, Lta4h, Macf1, Map2k4, Map4k5, Mapk9, Mapre3, Mccc2, Mdm2, Mfap3, Mical3, Minpp1, Msantd3, Mta2, Mtmr1, Mtus1, Mtx3, Mybpc1, Mypn, Naa35,
Nab1, Nampt, Napepld, Ndrg3, Nedd1, Nol11, Nqo2, Nr1d1, Nsun4, Ogdh, Ogt, Optn, Orai3, Osgepl1, P2ry2, Palmd, Papss2, Pard3, Pccb, Pdcd7, Pdha1, Pdhx, Pecam1, Phospho2, Phyh,
Pitx2, Pja2, Pkm, Pkn2, Pknox2, Polr2m, Ppp2cb, Prdm4, Prdx3, Prkar1a, Prpf18, Pstpip2, Ptgr2, Ptp4a2, Pwwp3a, Qrich1, R3hdm2, Rab12, Rac1, Raf1, Ranbp6, Rbl2, Pan2, Ric8b, Rilp,
Rnf19b, Rock2, Rpe, Rspo3, Rtn4ip1, Sacs, Scd2, Sec31a, Sec61a2, Sema3c, Senp2, Serinc1, Serpinh1, Six1, Slc9a2, Slmap, Smndc1, Smtnl1, Specc1l, Spg21, Spop, Srebf1, Srek1ip1, Srrt, Srsf9,
St7, Stag1, Strn3, Styxl2, Suclg2, Tab2, Taf1b, Taf4, Tasor2, Tbc1d23, Tbx15, Tceal8, Tcerg1, Tcof1, Tm6sf1, Tmbim6, Tmed7, Tmem182, Tmem19, Tmem38b, Tmem47, Tmem64, Tmem65, Tnfrsf21, Top2b,
Topors, Tppp, Trim16, Trim35, Trpc3, Tsc2, Ttc7b, Ttc8, Tubgcp5, Ube2d1, Ube2g1, Ubl7, Ufl1, Uqcrc1, Usf3, Usp15, Usp21, Usp38, Usp7, Usp8, Utp18, Uty, Vmp1, Vps50, Wdr1,
Wls, Xpo6, Xpr1, Ythdf3, Zfhx4, Zfp58, Zhx2
